Organism: Homo sapiens
Source: Enrichr library LINCS L1000 Chem Pert
Set type: genes differentially expressed after treatment with a drug or compound
Resource: https://clue.io/

Up-regulated or higher (43):
- EI24 (EI24 autophagy associated transmembrane protein)
- ADH5 (alcohol dehydrogenase 5 (class III), chi polypeptide)
- CCKBR (cholecystokinin B receptor)
- FASTKD2 (FASTK mitochondrial RNA regulator 2)
- GYS1 (glycogen synthase 1)
- ZNRF4 (zinc and ring finger 4)
- APOE (apolipoprotein E)
- ACKR4 (atypical chemokine receptor 4)
- ZNF84 (zinc finger protein 84)
- NAXD (NAD(P)HX dehydratase)
- POLR1HASP (POLR1H antisense, pseudogene)
- FGA (fibrinogen alpha chain)
- FUBP1 (far upstream element binding protein 1)
- HTR3A (5-hydroxytryptamine receptor 3A)
- ZNHIT1 (zinc finger HIT-type containing 1)
- CACNA1D (calcium voltage-gated channel subunit alpha1 D)
- PROS1 (protein S)
- BHLHE40 (basic helix-loop-helix family member e40)
- GZMH (granzyme H)
- CTNNA1 (catenin alpha 1)
- ZPBP (zona pellucida binding protein)
- ZNF839 (zinc finger protein 839)
- ZP2 (zona pellucida glycoprotein 2)
- STK10 (serine/threonine kinase 10)
- IDH2 (isocitrate dehydrogenase (NADP(+)) 2)
- PNP (purine nucleoside phosphorylase)
- ATP2B1 (ATPase plasma membrane Ca2+ transporting 1)
- GABRR2 (gamma-aminobutyric acid type A receptor subunit rho2)
- MAU2 (MAU2 sister chromatid cohesion factor)
- ZRSR2 (zinc finger CCCH-type, RNA binding motif and serine/arginine rich 2)
- CYB5B (cytochrome b5 type B)
- HGF (hepatocyte growth factor)
- PAGR1 (PAXIP1 associated glutamate rich protein 1)
- DGCR6L (DiGeorge syndrome critical region gene 6 like)
- B4GALT1 (beta-1,4-galactosyltransferase 1)
- KHDRBS3 (KH RNA binding domain containing, signal transduction associated 3)
- PRY (PTPN13 like Y-linked)
- AMDHD2 (amidohydrolase domain containing 2)
- ZNF93 (zinc finger protein 93)
- DHRS12 (dehydrogenase/reductase 12)
- KAT7 (lysine acetyltransferase 7)
- BAHCC1 (BAH domain and coiled-coil containing 1)
- NPM1 (nucleophosmin 1)

Down-regulated or lower (30):
- BNIP3 (BCL2 interacting protein 3)
- PLXNA1 (plexin A1)
- PCLAF (PCNA clamp associated factor)
- RNMT (RNA guanine-7 methyltransferase)
- LAGE3 (L antigen family member 3)
- TFDP1 (transcription factor Dp-1)
- NQO2 (N-ribosyldihydronicotinamide:quinone dehydrogenase 2)
- GFI1B (growth factor independent 1B transcriptional repressor)
- SYNRG (synergin gamma)
- CD24 (CD24 molecule)
- FXYD3 (FXYD domain containing ion transport regulator 3)
- ALOX12B (arachidonate 12-lipoxygenase, 12R type)
- BTD (biotinidase)
- PPBP (pro-platelet basic protein)
- TRAM2 (translocation associated membrane protein 2)
- SLC29A1 (solute carrier family 29 member 1 (Augustine blood group))
- PLSCR2 (phospholipid scramblase 2)
- PAFAH1B3 (platelet activating factor acetylhydrolase 1b catalytic subunit 3)
- NENF (neudesin neurotrophic factor)
- HTATSF1 (HIV-1 Tat specific factor 1)
- RETREG2 (reticulophagy regulator family member 2)
- CILP (cartilage intermediate layer protein)
- AGRN (agrin)
- HMOX1 (heme oxygenase 1)
- FRS3 (fibroblast growth factor receptor substrate 3)
- CUL9 (cullin 9)
- PPP1R14B (protein phosphatase 1 regulatory inhibitor subunit 14B)
- FKBP4 (FKBP prolyl isomerase 4)
- APAF1 (apoptotic peptidase activating factor 1)
- ARL1 (ARF like GTPase 1)

Gene set: CPC017 MCF7 24H-su 4312-10.0
